Gene set: polycystic ovary syndrome DOID-11612 human GSE48301 sample 559
Species: Homo sapiens
Database: Enrichr library Disease Perturbations from GEO
Study: GSE48301
Set type: genes differentially expressed in disease samples or models against controls
Resource: http://www.ncbi.nlm.nih.gov/geo/

Up-regulated or higher (186):
POLR1HASP, RNU2-1, RASSF9, ANKRD20A4P, GDF9, NLGN4X, PEG10, GHSR, LRRN1, LYG2, FRRS1L, LINC00472, MAFB, DENND4A, ZSCAN31, ERVK3-2, LINC02901, H1-6, SEMA3A, CCL2, SNORD116-2, FAM3B, FBXO30, CACNB2, JPX,
ANKRD20A12P, SPDYA, SCGB1D2, SNORD116-9, SNORA20, SNORD116-6, TYW3, BCAT1, ATRNL1, BTLA, ANKRD12, MIR30A, CIP2A, PDZK1, TRPC1, BRD10, CYP2U1, GCNT4, HACD1, LOC100127951, WNK3, RPS6KA6, XAF1, LY75-CD302, LRIF1,
BAMBI, SRSF12, RGS7BP, PCOLCE2, AMZ2P1, TRMT61B, SEPTIN4, GRB14, RPL21P44, IDI2, NPY6RP, ZNF181, RBBP6, LOC100129884, AMPD1, MYOT, DORIP1, ZNF547, SNORD116-8, RASA4, REP15, NECTIN3, ANKRD20A8P, NEBL, TMEM243,
H3C3, CMTM8, LSMEM1, CMYA5, STXBP6, MIR29C, SLC10A1, UBD, LRRC69, RAB27B, LGR5, ORM2, MRPS9, SGCE, LINC00310, TNFAIP6, SEMA3D, PDC, CHL1, CYP2R1, IFIH1, SEMA3E, SETD9, DDX43, ZNF275,
PLAC8L1, ARHGAP42, ZNF663P, UNC5C, MTARC2, IGF2BP2-AS1, ADCY10P1, EFNB2, CMAHP, ANKRD20A2P, ZNF267, NMU, SERPINE2, ZNF334, AKTIP, HDX, CD274, GPR160, PDE1A, CHN1, ERG, ITGBL1, LRAT, RAPGEF4, DAB1,
LOC100506990, LOC100130713, ARHGAP29, ABHD3, ZNF597, CDH6, CDIN1, OR1F2P, TSPAN8, GNRH1, SKAP1, CD83, THAP2, TMEM47, ZNF215, NR3C1, TUSC3, ST8SIA6, SECISBP2, OVGP1, CYB5D1, PER3, ANKRD20A3P, CCNE2, ZNF280C,
SNORD46, INTS6L, KLF7, ORM1, AGTR2, CLUL1, IFNK, KATNA1, TENT5C, FGF9, ZNF800, MIR30C2, RASGRP3, CCL8, DPP4, IGIP, GCNA, CLCA4, ELOVL7, TEX14, NT5E, FBXO48, LETM2, NUDT9P1, GLDC,
SPATA31G1, PYGO1, SLC10A5, MIR221, RIGI, FBLN1, BCL2A1, DEPDC4, OR10A2, RBMS3, SNORA10

Down-regulated or lower (413):
A2M, ACADVL, ACTA2, ACTB, ACTG1, ACTN1, ADAM12, ADGB, ADGRL3, ADH5, AGBL2, AGR3, AK7, AKAP14, ALDH18A1, ALDH1A1, ALDH6A1, ALPL, ANKRD45, ANKZF1, APEX1, APOBEC4, APOD, APOL4, ARF1,
ARHGAP1, ARMC3, ATP6AP1, BABAM1, BCAP31, BCKDHB, BCL2L1, BICC1, BTG2, C1orf87, C1R, C1S, C6, C6orf118, CABCOCO1, CACNA1D, CALCRL, CAPN6, CAPNS1, CCDC198, CCDC39, CCDC81, CD164, CD248, CD36,
CD81, CDH11, CDH2, CDHR3, CDKN1A, CEL, CEP126, CERKL, CFAP107, CFAP126, CFAP141, CFAP144, CFAP157, CFAP161, CFAP206, CFAP221, CFAP251, CFAP263, CFAP276, CFAP300, CFAP43, CFAP45, CFAP47, CFAP52, CFAP53,
CFAP54, CFAP57, CFAP61, CFAP95, CHST9, CIB1, CIMAP3, CIMIP1, CIRBP, CKB, CLDN3, CLDN4, CLGN, CLIC1, CLXN, CNDP2, COG4, COG7, COL14A1, COL1A2, COL3A1, COL5A2, COL6A3, COPG1, COPZ1,
CPXM1, CREB3L1, CREB3L4, CRYAB, CST3, CTSH, CXCL12, DAB2, DCAKD, DCDC1, DCN, DHRS3, DIO2, DMBT1, DNAH10, DNAH11, DNAH12, DNAH3, DNAH5, DNAH6, DNAH7, DNAH9, DNAI1, DNAI3, DPCD,
DPM2, DPYSL2, DRC1, DRC2, DRC9, DTHD1, DYNLRB2, EBF1, ECM1, EDN3, EDNRA, EEF1G, EEF2, EFCAB10, EFHB, EFHC1, EIF5AL1, ELF3, ELOF1, ELOVL1, ENKUR, ENO1, ENPP2, ENPP3, ERGIC3,
F13A1, FABP6, FAM216B, FAM227A, FAM81B, FBLN5, FBN1, FBXO15, FLRT2, FN1, FOS, FREM1, G6PC3, GANAB, GAPDH, GET3, GJA1, GLB1, GPI, GPNMB, GPR108, GSTP1, GUSBP1, GUSBP15, GUSBP9,
H1-4, H19, H2AC18, H2AC20, H2AC6, H2BC7, H3C11, H4C5, HCP5, HGD, HID1, HLA-DOB, HOATZ, HPGD, HSPA1B, HYDIN, IDH1, IFI27, IFT43, IFT46, IGF1, IGFBP5, IL20RA, IL5RA, ILF2,
INPP4B, INS-IGF2, IQUB, ITPA, KATNAL1, KIAA1210, KIF4A, KLHL6, KRT19, KYNU, LDB2, LDLR, LGALS1, LMAN2, LOC100130876, LOC100132099, LRRC46, LRRC59, LRRIQ1, LSM7, LUM, MAGED2, MAOB, MAP3K19, MDH1B,
MFGE8, MFSD2A, MGP, MIF, MIR1181, MIR639, MME, MMP10, MMP2, MMP26, MORN2, MORN5, MOSPD1, MOXD1, MROH9, MRPS18B, MS4A8, MTLN, MUC13, NAPA, NAPSB, NDRG2, NDUFA13, NEK10, NID1,
NREP, NUDC, NUPR1, NUTF2, ODAD2, ODAD4, OGN, OLFM4, P2RY14, P3H2, PACRG, PAMR1, PCDH18, PCOLCE, PDGFRA, PGD, PHB1, PKHD1L1, PLA1A, PLAC8, PLEKHB2, PLEKHS1, PMP22, POSTN, PPME1,
PPP1CA, PRAME, PRDM1, PRDX5, PRMT1, PRR15, PSMB4, PSME3, PTCH1, PTMS, PTRH1, PZP, RAB11B, RAB11FIP1, RAB1B, RAB25, RBM23, RGS22, RHOA, RHOJ, RIBC2, RNA18S5, RNA28S5, RNASEK, RNU1-28P,
RNU4-1, ROPN1L, RORB, RP1, RPL13AP5, RPL18A, RPL8, RPN1, RSPH1, RSPH10B, RSPH4A, RUVBL1, RXFP1, S100A16, SAA2, SAXO2, SCAMP2, SCGB1D4, SCNN1A, SEC14L1, SEC22B, SEC61A1, SELENOW, SERINC2, SERPINA1,
SERPINA3, SERPINA5, SERPINA6, SERPINF1, SFRP1, SFRP4, SFT2D2, SHMT2, SLC15A2, SLC26A2, SLC2A1, SLC2A14, SLC2A3, SLC34A2, SLC39A11, SLC44A4, SLC47A1, SLC6A6, SLITRK6, SMA4, SMAP2, SMPD4, SNORA50A, SNORA73A, SNORA7B,
SNORD116-14, SNORD116-15, SNORD116-19, SNORD116-20, SNORD116-21, SNORD45A, SNORD45C, SNORD58A, SNORD74, SNORD75, SNTN, SORD, SPA17, SPAG17, SPAG6, SPARC, SPARCL1, SPATA18, SPATS1, SPDEF, SPEF2, SPINT1, SPINT2, SPP1, STEAP4,
STK33, STOML3, STX2, SUMF2, SVEP1, SYNGR2, SYTL4, TAF1C, TAGLN2, TCF25, TEKT1, TGFBI, TGM2, TMED10, TMEM17, TMEM231, TMEM232, TMEM254, TMEM45A, TRAPPC6A, TRH, TRMT112, TSG101, TSPAN1, TSTD1,
TTC29, TUBA1A, TUBA1B, TUBB, UCP2, UQCR11, VWA3A, WDR49, ZBBX, ZFP36, ZNF321P, ZNF474, ZNF512
